Set: LJP006 HA1E 24H-WZ-4-145-0.12
Species: Homo sapiens
Database: Enrichr library LINCS L1000 Chem Pert
Set type: genes differentially expressed after treatment with a drug or compound
Resource: https://clue.io/

Up-regulated or higher (63):
- SAMD4A (sterile alpha motif domain containing 4A)
- EDN1 (endothelin 1)
- ACAA2 (acetyl-CoA acyltransferase 2)
- DDAH1 (dimethylarginine dimethylaminohydrolase 1)
- LGALS3 (galectin 3)
- ASS1 (argininosuccinate synthase 1)
- IFITM2 (interferon induced transmembrane protein 2)
- BCL3 (BCL3 transcription coactivator)
- CDKN1B (cyclin dependent kinase inhibitor 1B)
- GADD45B (growth arrest and DNA damage inducible beta)
- SPINK1 (serine peptidase inhibitor Kazal type 1)
- MICB (MHC class I polypeptide-related sequence B)
- ACSL1 (acyl-CoA synthetase long chain family member 1)
- ABHD4 (abhydrolase domain containing 4, N-acyl phospholipase B)
- RRAGD (Ras related GTP binding D)
- CYB5A (cytochrome b5 type A)
- SWAP70 (switching B cell complex subunit SWAP70)
- BPGM (bisphosphoglycerate mutase)
- SULF1 (sulfatase 1)
- CEACAM1 (CEA cell adhesion molecule 1)
- ACSL3 (acyl-CoA synthetase long chain family member 3)
- PAPSS2 (3'-phosphoadenosine 5'-phosphosulfate synthase 2)
- SERPING1 (serpin family G member 1)
- UBE2B (ubiquitin conjugating enzyme E2 B)
- CLDN3 (claudin 3)
- CD9 (CD9 molecule)
- PALLD (palladin, cytoskeletal associated protein)
- ATP6V1D (ATPase H+ transporting V1 subunit D)
- TCIM (transcriptional and immune response regulator)
- ARID5B (AT-rich interaction domain 5B)
- PXDN (peroxidasin)
- DDB2 (damage specific DNA binding protein 2)
- DEPP1 (DEPP autophagy regulator 1)
- APOD (apolipoprotein D)
- FHL1 (four and a half LIM domains 1)
- SMS (spermine synthase)
- MAFF (MAF bZIP transcription factor F)
- STOM (stomatin)
- RTN2 (reticulon 2)
- CEMIP (cell migration inducing hyaluronidase 1)
- MGLL (monoglyceride lipase)
- NEDD9 (neural precursor cell expressed, developmentally down-regulated 9)
- SPON2 (spondin 2)
- BAMBI (BMP and activin membrane bound inhibitor)
- KRT18 (keratin 18)
- ACOT9 (acyl-CoA thioesterase 9)
- ECH1 (enoyl-CoA hydratase 1)
- TBX2 (T-box transcription factor 2)
- NREP (neuronal regeneration related protein)
- CPE (carboxypeptidase E)
- ALOX5 (arachidonate 5-lipoxygenase)
- CRYAB (crystallin alpha B)
- TUFT1 (tuftelin 1)
- TNS1 (tensin 1)
- SLC6A14 (solute carrier family 6 member 14)
- TPM4 (tropomyosin 4)
- ATF3 (activating transcription factor 3)
- PECAM1 (platelet and endothelial cell adhesion molecule 1)
- FGFR2 (fibroblast growth factor receptor 2)
- HSPB8 (heat shock protein family B (small) member 8)
- CSRP2 (cysteine and glycine rich protein 2)
- PDE4B (phosphodiesterase 4B)
- CYP1B1 (cytochrome P450 family 1 subfamily B member 1)

Down-regulated or lower (51):
KRT6A, SERPINB3, RNASE1, LY75, HLA-DPA1, HLA-DRB1, TGFBR2, CD74, CD36, SELENOP, COL6A2, KCNK1, EGR1, CCR7, GANAB, ABCC5, DLK1, ALCAM, TRIB2, SDC1, LAMP5, COL6A1, GCH1, CDC20, EPB41L4B,
ITFG1, MAPK13, SOX9, LEF1, DNAJA3, LAPTM4B, IL7R, NT5E, AHNAK, STX1A, HLA-DRA, H2BC12, PRSS2, SPRR1B, F13A1, TYRP1, EREG, CST6, KRT81, FOSL1, SCG5, HBB, PRSS3, SLC16A3, CRIP1,
DDIT4
